Organism: Homo sapiens
Source: Harmonizome dataset LINCS L1000 CMAP Chemical Perturbation Consensus Signatures
Set type: small molecule perturbation
Association: gene-small molecule associations by differential expression of gene following small molecule perturbation
Measurement: gene expression by L1000 assay

Increased expression (208):
LIF, IER3, FOSL1, BHLHE40, GEM, PHLDA2, MCL1, DUSP5, NFKBIE, EMP1, MAFF, LAMB3, ACVR1, XBP1, DDIT4, CXCL8, NFKBIA, SDC4, CLCF1, RELB, PXDC1, CCN2, EGR3, SERPINE1, EGR1,
HMGCS1, TACSTD2, PPRC1, DUSP14, ARHGEF2, MNT, LAMC2, DUSP6, UPP1, GNA15, BACH1, TNFRSF12A, HSPA6, CD55, FHL2, PLK3, NFIL3, INPP1, TRAF3, TRIB1, TM4SF1, MYC, TSC22D3, ABL2, GLRX,
TXNRD1, VEGFA, ZNF593, RGS2, PER2, POLR3C, PHLDA1, SLC43A3, LDLR, NAB2, GNPDA1, IFNGR2, WFDC2, DKK1, SPHK1, GOLT1B, SFN, CEBPG, NR4A3, AKR1C1, SPRY1, PHC2, NPC1, SERPINB5, ITPKC,
GFPT2, THBD, SLC19A2, LMCD1, NAMPT, BIN3, PNP, NAB1, TICAM1, RRAD, ARID5B, AGO2, NR4A1, KDM6B, PFDN2, IGF1R, F5, PLIN2, PTGS2, SMAD3, PPP1R15A, PDGFA, FOSL2, AHNAK2, SPATA2L,
PLAUR, SERPINA1, ATF3, CYP1B1, MARCHF6, FDFT1, HYAL4, ISG20, ZPR1, CHIC2, KLF10, CCNA2, DYRK3, SULT1C2, EGFR, NPAS2, SF3B4, TJP2, NXT1, GDF15, GSTO1, AKR1C2, PLAT, IER5, PLAU,
ELF3, INHBA, DNASE1L1, ERCC1, CDC42EP2, IL5RA, MSMO1, AKAP12, HERPUD1, CYP51A1, GCNT3, IL24, CXCL2, ABCA5, NFKB1, SLPI, RND3, SMAGP, RCAN1, EGR2, SQSTM1, PIM1, PER1, WDR43, RHOQ,
NNMT, SLC35H1, SLC20A1, AGFG1, SLIT1, TMEM156, SPTLC2, TM4SF4, KLF6, MCUR1, ITGA10, LARP6, ETS2, SHMT2, TLCD3A, BCL10, RNF24, PTHLH, CCN4, MAPKAPK2, CDK16, TMEM185B, BATF, SERPINA3, TRAF1,
PUS1, OSMR, MMP19, SOX9, TLR2, IL1R1, HNRNPDL, TOMM34, SFXN3, TNFRSF4, PFKFB3, DUSP4, MLPH, PDLIM5, LGALSL, HBEGF, ATG101, ICAM1, FGFR1, CREB5, ANKLE2, SEL1L3, CLDN3, CEBPB, CDCA4,
MSX1, METTL9, DMBT1, NFATC1, TUBA8, MANF, SPRY2, RIPOR1

Decreased expression (212):
KIF20A NCAPG2 SESN1 ATP5F1B CDC25C RAD54B ATP5F1A MVB12B UGT2B17 PYCR1 HMMR CKAP2 TPX2 AURKA INTS8 CNR1 SPDL1 RPUSD2 TARDBP CDCA3 DHFR HIGD2A BUB1 E2F8 ZNF214
DEPDC1 CENPA GTSE1 CENPI FASTKD1 BRD8 KIF20B KIF23 PSRC1 NR5A2 PIAS1 PTGDR TRAF3IP3 CD8A DDX46 PPP2R2B ZNF174 CDC7 TBC1D31 PRC1 PPP1CC XPO1 IFNA2 RAG2 NXPE4
ATP10B CKAP5 TUBGCP5 VAMP1 SUV39H2 CCNE2 SLC35E2B CCNF TOP2A RAD21 TMEM35A KPNA2 DNASE2B SIRT4 ERCC6L SYN3 ZNF234 ASPM UTF1 FRYL TNRC6B GAL3ST4 ARHGEF26 AOAH EXO1
ALAD NDC80 POLQ CNTLN PBX3 CEP152 CENPF SMC4 BLM DMXL2 MAGEA8 KIF15 ATAD2 ZNF573 BCL11B MTNAP1 PPIP5K2 MACIR ANGEL1 RHOT1 TERF1 KIF18B MS4A12 ORC1 TMPO
CEP104 POLR1HASP KNTC1 GIPR MTUS2 GRIK1 ARMC1 IK ELF2 RECQL4 CDADC1 PNISR PURA AMZ2 KDM4C KIF18A FASLG CADPS UQCRB PRKACB RTF1 NDN CAMK2G NDST4 OIP5
ARHGAP11A TRIM52 MPHOSPH9 ICE2 CDC23 CNP SNHG14 REPIN1 TAB1 LARS2 MELK UPF2 VENTX GLT8D1 STIL FAM13B ETV2 SLC35A5 PRR5L ARMC8 DBT MGAT4C ATXN7L3B PWAR5 NDUFB4
ATAD5 C22orf46P FUBP1 SOSTDC1 CDKL1 MCM10 NUSAP1 KCTD3 KIF11 S100PBP NEK9 LRRC14 DPPA4 BUB1B INCENP IMMT FUT9 CALCB ADRA1D FAM234B HMGB1 PLK1 AUNIP TMEM144 DHX35
SLITRK3 DARS2 NCAPH EPHX2 ORC3 SKP2 SPC25 TCAF1 PPP1R12A PAIP2B LDB1 GLS2 EPN3 ARHGAP35 TEX2 CTSW ANP32A INPP4A NAGA ITGAL ZBED8 SPOP BCKDHB ADH6 PRMT2
RNGTT TUBD1 ABCD2 CDCA8 CD3G ASIC3 CITED2 XAF1 NRDE2 CEP55 KIFC1 MLLT3

Gene list: BRD-K70875838
